HMGN5 OE mouse GSE16564 sample 2297
Mus musculus, Enrichr library Gene Perturbations from GEO

Study: GSE16564
Set type: genes differentially expressed after knockdown, knockout, mutation or overexpression of the named gene
Resource: http://www.ncbi.nlm.nih.gov/geo/

Up-regulated or higher (326):
Gabarap, Kif9, Otud1, Slc33a2, Myo7a, Mks1, Bglap2, Gsdma, Scd1, Sgms2, Syt17, Arsg, Ppp1r13l, Tph1, LOC100505168, Coxfa4l2, Ahsg, Gm15622, Yipf2, Rptoros, Plk3, Rnase4, Tceanc, Kcnq1, Cmtm8,
2410006H16Rik, Fcgrt, Klk11, Slc16a3, Trpm4, Dhrs3, Nme5, Megf8, Rdm1, Tgfb3, Cttnbp2, Bnip3l, Hopx, Tmbim1, H2-T11-ps, Gltp, Ntn4, Hc, Spats1, Plxnd1, Morn2, Daglb, Krt7, Myh14, Upf1,
Stk33, Vwf, Sema4g, Hoxb5, Tmem181b-ps, Map3k1, C530044C16Rik, Sh3yl1, Calca, Abca13, Kdelr3, H2-T23, Cfap96, Slc35c1, Arfip1, Mfge8, Elapor1, Notch2, Ago4, Zfp184, Prlr, Tcp11l2, Nherf1, Ift56, Spag1,
Slc2a1, Zkscan4, Tmc4, Slc41a2, Isg20, Lratd2, Slc16a13, Mst1, Tmem98, Rgs9bp, Stab2, Man2c1, Pycr1, Rnf208, 5430421F17Rik, Ppil6, Gpi1, Krt18, Hexa, Tnfsf9, Clu, Fos, Zc3hav1l, Gm10401, Dynlrb2,
Grm4, P4hb, Sts, C2cd4b, Dalrd3, GM19586, GM19491, Pdia5, Ca9, Lyplal1, Bpifa1, Epb41l5, Plce1, Tmem14a, Phkb, 2210409E12Rik, Psg16, 3930402G23Rik, Myot, Ctsd, Pierce2, Ocln, BC005685, Smoc1, P3h3,
Zdhhc1, Tmem130, Upp1, Pcsk1, Cdc50b, Tm7sf2, Tpi1, Bnip3, Fbp2, Slc50a1, Eno1b, Naglu, Rasgef1b, Ltbp3, Spaca9, Ficd, Plekhg2, Pgk1, Copz2, Tec, Serpine1, Myo16, St14, Angptl6, Irgm2,
Hexb, Wee2, Neil1, Spint2, Efhc1, Ceacam10, Plin3, Naxe, Txnl4b, Mapk13, Rasal3, Zscan26, Amdhd1, Macrod1, Spa17, Syce2, Nhlrc3, Phldb2, Pdk1, Dnaaf4, Bsg, Wipi1, Slc25a35, Stk11ip, Naga,
Dhtkd1, D030018L15Rik, Tkfc, Ypel3, Ano9, Rgs11, Ribc1, BC017158, Ovgp1, Cfap276, 1700007L15Rik, Chid1, Padi4, Tfcp2, Rabgef1, Asah1, Hacl1, H2-M3, Aldh6a1, Sh3gl3, Mup2, Pkd2l1, Tmem198b, Itgb5, Dusp4,
Aga, AW047481, Ccar2, Ifnz, Gmfg, Grhpr, Mttp, Vmn2r96, Wfdc2, Igtp, Ppp2r3d, Reck, Creb3l1, Akap3, Galnt18, Rnase1, Tuba1a, Hk2, Gas1, Dusp26, Galk1, Arhgef16, Ptprv, Efcab10, Sgk1,
Polr3gl, B4galt1, Ctdsp1, Gnat2, Sec16b, Slc44a4, Slc25a1, Spag4, Doc2a, Rcn3, Arrdc4, Morc4, Gsto2, Slc39a1, Phyhip, Tmem250, Pgrmc1, Rnf39, Ttc13, Eeig2, Mogs, Tmem53, Morn5, Apba3, Stc2,
1700113H08Rik, Plod2, Slc46a3, Scd3, Tmsb15l, Usp18, Cryz, Klk1, Tle6, Apobec4, Aldoa, Vps37d, Clec10a, Cyp2c55, Morc1, Cfap126, Acad12, Ffar4, Txndc5, 1700012D01Rik, Creb3l3, Bhlhe40, Ndrg1, Drg1, Aplp1, Rab30,
Glmp, Hsd3b7, Slpi, C3, Gm7536, Ppie, Myo1h, P4ha1, Lingo3, Pfkl, Zfp704, Dpm3, Tmem212, Rsph3b, Meox1, Tcn2, Atf3, Arsa, Gpld1, Triqk, Ropn1l, Wdsub1, Anxa5, Maff, Man2a2,
Podxl2, Tat, Ccdc162, C430042M11Rik, Klc3, Fam221a, Fam234a, Krt73, AI449212, Inha, Zfp133-ps, C8g, Vkorc1, Insig1, Gba1, Cd99, Akr1c13, Dbndd1, Rhoq, Sirt6, Srcin1, Aox4, Gys1, 1810010H24Rik, 2310010J17Rik

Down-regulated or lower (274):
Far1, 2900097C17RIK, Kcne2, Nt5e, Hmgb1, Ntaq1, Gm11266, A730034C02, Dock10, Tfrc, H2bc22, Znrd2, AA409587, 4930503L19Rik, 1700066M21Rik, Rfc3, E030024N20Rik, Cep55, 5830474E16Rik, Arf2, Map2, Onecut2, Hamp, Ubxn8, Ube2c,
Depdc1a, Rpl14-ps1, Cenpe, Lsm2, Tk1, Rad1, Sln, Tagln3, Fmc1, Psme2, Bpnt1, Gm14399, Tmem179, Eda2r, C77370, Gm14326, Mrps34, Klhl29, Gjd2os, Esco2, BC023969, Irs4, Pdf, Nln, 9930017N22Rik,
Oxct1, Rab18, Ino80c, Prox1, Lgals9, 2310035P21Rik, Ndufaf5, 2810040C05Rik, Doc2g, A130064L14RIK, Atoh8, Borcs7, Cdkn2d, Tmt1a3, Gm4076, Aven, Zfhx4, Ndufs5, 9130004J05Rik, A630081D01Rik, Elavl4, D5Ertd798e, Eif3a, Ankrd6, Nhlh2,
6820431F20Rik, Tmem126b, Exosc7, Fahd1, Rrm1, Coro1c, Eya1, Sel1l, Tmsb4x, 2410003I16Rik, Cdc23, Apex2, 2810408M09RIK, Smc2, Gm7072, G6pdx, 2310040G24Rik, Ide, Uchl4, Akr1c14, Coq7, Bdh1, Bbln, Pcdhb7, Dio1,
Trim2, Zfp146, Crnde, Slitrk1, Pcdhb17, Gm1995, Atic, Rock1, Dnm1l, Lrrn3, D8Ertd51e, Uhrf2, Med27, Rom1, Msn, Uxt, Gm2223, Nfu1, LOC100047604, Chp1, Syt13, Fv1, Camk2b, Reep2, H2bc4,
Zfta, Nopchap1, Top2b, Clybl, 2810408B13Rik, Mrpl27, Fbxo5, Frem1, Vps50, Dapp1, GM20120, Timm10, Ints8, Ehbp1l1, Ltv1, Mrpl18, B3galt1, Gfi1, Synpo2, Bambi, Pdss1, Kif11, Aqr, Pir, Dcaf15,
Aox3, C630043F03Rik, Pcdhb4, Id1, Armc6, Lrif1, Fau, 9230108I15Rik, Mageh1, B930068K11Rik, Hcfc1, Pkib, Pfdn1, Ahcyl1, Baz2b, 4732423E21Rik, Got1, Ranbp6, Lin7c, Id3, Etv5, Akap10, Aldh1a7, GM19550, Atrx,
9430034N14Rik, Ywhag, Acyp2, Nhp2, Dhrs4, Alyref2, Knl1, 2310067E19Rik, Ddx46, Mmp16, Synj2bp, 5830443J22Rik, Snhg4, Gsr, Esf1, Timm9, B230117O15Rik, Cxxc1, Aarsd1, Mis12, 2610005L07Rik, Mtch1, Sdccag8, D11Ertd80e, Supt4b,
Siah1b, Bmp7, Twsg1, Pcdhb5, Pmm1, Rraga, Osbpl1a, Gm14434, Cipc, 8430436C05RIK, Tmem67, 2210418O10Rik, Gnptab, Immt, Sack1d, Stbd1, Cmbl, Vps35, Ap4s1, 5330434G04Rik, 6430537K16Rik, Chchd2, Rp2, Rnf14, Ptpmt1,
Sertad4b, Atp23, Banf1, Bche, Selenop, Kcnj3, Fcho2, Heg1, Wdr25, Kpnb1, St18, Cend1, Glod5, LOC100503244, Zfp935, Zfp930, Mpc1, Zfp781b, Zfp786, Zfp975, Plcxd3, Asb8, Ranbp1, LOC100045796, Sacs,
Cygb, Lrp8, Supt16, Gjd2, Syt1, E230008O15Rik, Mtm1, Esco1, Uqcr10, Slc25a5, Tpp2, Mns1, Pik3r1, Ykt6, Gtf2f2, D330040H18Rik, Tubb3, 2810043O03Rik, Gm2590, Lin9, Zfp948, Txnrd1, C530014P21Rik, Fabp7
